Set: LHX3
Species: Homo sapiens
Database: Harmonizome dataset CM4AI KOLF21J CRISPRi Gene Perturbation Atlas
Description: LIM homeobox 3. This gene encodes a member a large protein family which carry the LIM domain, a unique cysteine-rich zinc-binding domain. The encoded protein is a transcription factor that is required for pituitary development and motor neuron specification. Mutations in this gene cause combined pituitary hormone deficiency 3. Alternative splicing results in multiple transcript variants. [provided by RefSeq, Dec 2010] (NCBI Entrez Gene Database, 8022)
Set type: gene perturbation
Association: gene-gene perturbation associations by differential expression of gene A following perturbation of gene B
Measurement: gene expression by RNA-seq

Increased expression (237):
MEP1A DNASE1L2 TM4SF5 GRXCR2 CXorf65 CSH1 LRG1 RSPO3 TAL2 LYZL6 SLC39A5 FGL2 TXNDC8 RNF17 FGF21 FGD2 FAM180B CTRC SERPINA11 BSND OR4F17 CYP2A13 TMEM176B ANKRD34A LRRC10B
KRTAP5-5 TECTB DDX53 LEP CCDC82 CYP4B1 HRG TPH1 SPDEF CD22 PRDM1 MPP4 CX3CR1 LGI3 MISP MUC20 CAPS BMP5 MRC1 ZAP70 ATP1A4 SP6 CD3E COXFA4L3 DERPC
H1-6 SPATS1 ARX CLDN14 SLC2A2 RSPH4A CYLC1 MYEOV WNT16 DIPK1C MPIG6B COXFA4L2 PNMA6F C8orf90 CIMIP3 LOC124906010 H3C13 CTXND1 ARMH2 MEIOSIN DEFB131B GATA6 PRDM7 RSPH14 GZMM
NPIPB9 TMCO2 EDAR RAB44 ZNF436 RS1 CPNE6 HBA2 PIWIL1 SPDYE16 RNF183 CCDC42 UGT2A1 PCDHGC4 NPIPB8 LRRC72 OR10AG1 DDTL CELA2A PRR4 SLC22A11 VWC2L DUOX1 EPGN KLK6
SLCO2B1 IL9R AICDA ITGA8 B4GALNT1 DLX5 INCA1 DCAF12L2 TBPL2 SLC40A1 SEL1L2 SMYD1 SLC22A24 CHI3L2 KLF1 CAMK2A FAM177B VNN1 ARR3 CERKL APOC4 AMIGO1 CEBPA SUPT20HL1 CGB1
VWA7 CLEC18C TEX19 TMPPE LY6G6D GH1 C10orf105 DEFB134 OR56B1 COL22A1 SLC17A3 PDK4 FOXP3 NDST4 ALLC SEZ6L CFI ANGPTL7 PHOX2A TMEM88 FUT6 SP100 SERPIND1 SLC25A31 TSPAN19
NAT8 SERPINB2 CHRFAM7A ZMYND10 CROCC2 SLFN12L NUTM2G PRR15L MAEL KCNA5 CEP63 SLC25A51 MBNL1 TUFM SLC16A9 UBE2E1 SPDYE2 RFT1 PTPN13 OVGP1 CCDC178 CCNG2 MRM1 C6orf120 EPHA3
SCART1 ZNF791 FOXP2 AXIN1 TOX4 BAD MFGE8 ELMOD3 ARHGAP35 FAM227A CTSZ LYL1 TNNI1 TMIGD1 CD2AP CCDC77 ATG5 DIPK1B NFKB1 ATG12 CCL26 CRIPT BCLAF1 H3C2 RPS25
DUSP22 LIMS1 SYF2 NAA80 CPSF6 FXR1 ARPP19 AASDHPPT GANC CYP3A7 RGS11 ACP4 PRB3 PTPN7 SLC16A8 EIF3CL NPIPB15 TNMD ZBTB38 DTL TES SLCO4C1 C12orf60 ANAPC16 PFDN6
DAZL PRMT3 BCAP31 TRIM6 SRD5A3 ACOX3 MTFR1 LONP1 UBE2E3 CRAMP1 POLR2G CHST13

Decreased expression (125):
RWDD2A, RNF14, ACTB, ZAN, GFRA3, LYPD1, TUB, SPMIP3, USH1G, EDN3, PCDHB13, ADAM8, CYP2A6, C6orf163, CRYBB2, APOB, CPZ, NCCRP1, ATOH1, KCNE4, RNASE1, PTGER1, PPP1R3C, ROBO4, FBLN7,
FCN3, CDH10, TUBA3D, IRF4, MYL7, LINC02798, GATA3, MUSTN1, INSM1, SCN4B, QRFP, NOTCH4, LOC124902436, HLA-DMB, MAML2, RAD21L1, LEF1, RABL6, PTH2R, EPSTI1, NXNL2, FBXO2, CCK, ZNF28, C12orf56,
TMEM61, SUGP2, ZNF17, STRN4, N4BP3, PCDHB14, SFRP5, NOL10, LSM12, RB1CC1, KCNJ14, MACF1, SPATS2L, RADIL, ZNF85, PRELID3A, KCNA3, FBP1, PNRC1, AKAP13, LRRC20, CHD9NB, WDR11, ORC4, SLC12A2,
RTL8C, ERVH48-1, PDE6B, TMEM151A, NPIPA5, USP49, DIAPH1, STK38, ZBTB37, ABI3BP, CHST14, UNC5A, FANCM, MAPKAPK3, NAA20, PPP1R3F, KAT7, PCSK1N, FGF20, IL18, TBCD, EML1, NKAIN1, ZNF730, SLC22A5,
BEND3, FCHO1, KIRREL2, ABHD13, SLC43A3, ABCC6, KCNAB1, TMEM121B, RASL11B, GAR1, PCDHGA5, YKT6, STK10, PEF1, NOP2, ACSL3, UBAP2L, MUTYH, WFDC10B, NUMBL, GRB2, ESPN, WBP1, ARL2, ZNF486
